6hr haloperidol
Rattus norvegicus, Enrichr library TG GATES 2020

Set type: genes differentially expressed in rat or human cells and tissues after a compound
Resource: https://toxico.nibiohn.go.jp/english/

Genes (350):
Abcc2, Abhd15, Abhd5, Acer2, Aco2, Acsm2, Adgrf5, Adipor2, Adk, Agxt, Anapc2, Angptl4, Angptl6, Ankrd17, Antxr2, Apmap, Apon, App, Aqp8, Por, Arhgdia, Arid4b, Arl6ip1, Asl, Atg12,
Atl2, Atp1b1, Atp6v1h, Baz1a, Bbs2, Bcl6, Bfar, Bmf, Bptf, Brd3, C1h19orf47, C20h6orf136, C2h4orf46, C7h19orf25, C8h15orf61, Cbfa2t2, Ccnd2, Cd247, Cdc37l1, Cdc73, Cep152, Chchd7, Chka, Chpt1, Chuk,
Ciapin1, Cldn10, Cldn25, Cln5, Col5a3, Cpd, Cped1, Cpsf2, Cpt1a, Cpt2, Crat, Cript, Cry1, Crym, Cxcr4, Cyc1, Cyp17a1, Cyp2d4, Cyp4b1, Dcun1d2, Decr1, Dhdds, Dhx16, Dhx30, Dnajb4,
Dph5, Ech1, Eci1, Edem1, Edrf1, Egr1, Eif4ebp3, Ell2, Epb41, Erlin2, Esrra, Etfrf1, Exosc5, Fasn, Faxdc2, Fbxo21, Fbxo5, Fbxo9, Fbxw2, Fdft1, Fev, Fitm2, Fkbp5, Fkbpl, Flad1,
Fmo2, Fmo3, Foxo1, G0s2, Galnt2, Gatd3a, Gck, Gde1, Ghitm, Glcci1, Glrx, Gls2, Glt1d1, Glyat, Glyctk, GM14744, Gmps, Gnmt, Golim4, Got1, Gpt, Gpt2, Gtpbp3, Hacl1, Hadhb,
Hccs, Hdip1, Hectd1, Hes6, Higd1a, Hipk3, Idh3a, Ifit2, Igfals, Igtp, Il2rg, Il33, Immt, IRGM1, Isca1, Islr, Isoc2b, Itpr1, Kdm8, Kgd4, Kif21a, Klc4, Krt71, Kti12, Larp1b,
Lgals9, Lgalsl, Lin7a, Lix1l, Lmo4, LOC102547047, Lrpprc, Lrrfip1, Ltn1, Manea, Map4k1, Mbnl2, Mccc1, Mcrip2, Mdh1, METTL7A1, Mfap3, Mgp, Miox, Mlycd, Mmachc, MOBQ4, Morc4, Mrpl12, Mrpl47,
Mrps31, Mtch2, Mx1, Mylk, Myo1b, Naa15, Naa30, Nalcn, Ncbp1, Nceh1, Ncoa4, Ndufaf4, Ndufs3, Nectin2, Nifk, Nim1k, Nkiras1, Nnmt, Noct, Nol4, Nr1i2, Nr5a2, Nsd3, Nudt3, Odc1,
Omd, Otub2, Oxnad1, Pald1, Pam16, Pank3, Parp14, Parp9, Pcf11, Pcmtd1, Pcsk9, Pde8a, Pdia4, Pdlim5, Pdrg1, Pdxp, Pex11a, Pex14, Pex16, Pfkfb1, Pla2g12a, Plin2, Plpbp, Pnpla8, Polrmt,
Ppargc1a, Ppargc1b, Ppcs, Ppif, Ppil4, Ppm1k, Ppm1l, Ppp2r2b, Ppp2r3b, Pptc7, Prelid3b, Prkcb, Prss22, Ptdss2, Ptgr2, Ptpdc1, Ptprb, Pxmp4, Qrsl1, Rab30, Rasd1, Rbl2, Rbm48, Rchy1, Rdh14,
Rgs17, Rhobtb3, Rnf4, Rnf8, Rnmt, RT1-Ba, Rt1-ec2, Sardh, Sbds, Scly, Scrn3, Sds, Sec22b, Sephs2, Sez6, Sgsm2, Shld2, Skap1, Slain2, Slc16a10, Slc22a5, Slc25a15, Slc25a20, Slc25a25, Slc25a3,
Slc25a32, Slc25a33, Slc25a42, Slc25a46, Slc25a48, Slc30a9, Slc31a1, Slc37a4, Slc38a2, Slc41a3, Slc49a4, Slc7a2, Smim20, Smpdl3a, Snx11, Spire1, Srd5a1, Stac3, Stk36, Dst, Supt20h, Syne1, Tada2b, Tbrg4, Tdo2,
Tet3, Tfcp2, Tgoln2, Them7, Thoc5, Timm10, Timm17a, Timm21, Timm8a1, Timm9, Tlcd4, Tlk2, Tm2d2, Tmed5, Tmem141, Tmem14c, Tmem161b, Tmem231, Tmem38b, Tnfaip1, Tnfaip8l1, Tom1l3, Tomm20, Tor3a, Tp53i13,
Trappc10, Tubb5, Twnk, Ubac1, Ube2b, Ube2g2, Ube2j2, Ube3al1, Ubr7, Uqcc1, Uqcc4, Urgcp, Usp46, Vangl1, Vipas39, Vipr1, Vnn1, Vwa8, Wasl, Wdfy1, Wee1, Zbtb20, Zfp655, Zfp672, Zmym2
